Organism: Homo sapiens
Source: Enrichr library LINCS L1000 Chem Pert
Set type: genes differentially expressed after treatment with a drug or compound
Resource: https://clue.io/

Up-regulated or higher (33):
HMOX1 XK CNOT2 HOMER2 DDX42 JPT2 COCH MYO1F FXYD3 GABBR1 UBR7 GPLD1 CSK HUS1 WASF3 TCEAL4 CRTAP HTR5A CCP110 KDM5B KAZN KLHL26 SYNRG POU3F2 PLIN3
NTRK2 SCYL3 IQSEC3 DUSP6 NOX4 CDC16 TJAP1 DPF2

Down-regulated or lower (37):
AKR1C1, ALDH4A1, AMZ2, AP3S2, APOBR, ATP2B2, ATP6V1F, BCR, CD27, CDH11, CIB2, COL8A1, DFFB, DHRS2, DLEC1, DLGAP4, DNAJC4, DOK4, DPYD, DSCR4, DYNC2LI1, FBN1, GRN, H2BC12L, HADHA,
HHEX, PSMC6, PTK2B, PVRIG, RAB27A, RETREG2, SBSPON, SIRT5, SLC25A16, TARBP1, TBC1D31, YJU2

Set: CPC017 ASC 24H-flumazenil-10.0
